WDFY3-AS2-ASO_G0180769_08-DEGs
Homo sapiens, Enrichr library FANTOM6 lncRNA KD DEGs

Set type: genes differentially expressed after knockdown, knockout, mutation or overexpression of the named gene
Resource: https://fantom.gsc.riken.jp/6/

Down-regulated or lower (5):
- BCAS3 (BCAS3 microtubule associated cell migration factor)
- LINC-PINT (long independently transcribed non-coding RNA, p53 induced transcript)
- LINC00472 (long independently transcribed non-coding RNA 472)
- PTBP2 (polypyrimidine tract binding protein 2)
- SEPTIN7P2 (septin 7 pseudogene 2)
